# Loperamide (hydrochloride)_hTERT-HPNE

Organism: Homo sapiens
Source: Harmonizome dataset Tahoe Therapeutics Tahoe 100M Perturbation Atlas
Set type: drug perturbation
Association: gene-drug perturbation associations by differential expression of gene following drug perturbation
Measurement: gene expression by RNA-seq

Loperamide (hydrochloride) perturbation in hTERT-HPNE cell line (Tahoe Therapeutics)

Increased expression (100):
HSP90B1, FAM13A, STC1, VIM, ELL2, SPAG9, HSP90AB1, FTL, HSPA5, GOLGA4, CAVIN1, NAMPT, ARHGAP21, NPM1, KDM3A, PTMA, HILPDA, EIF1, MT2A, PDE4D, TAF1D, ADM, P4HA1, OGA, REV3L,
LCORL, MXI1, ZNF292, SLC2A3, NUP58, RPS6, SUCO, RPL23, HMGB2, USP3, UBR5, RPS12, RBPJ, CANX, TTC3, RPLP1, PJA2, NGLY1, MDM2, RLF, CLINT1, TOP2A, DDIT4, SRP54, SOD2,
ATP2B1, NPEPPS, HELZ, ARRDC3, ERO1A, RAB8B, ARID4B, FMNL2, NAP1L1, FOXO3, RPL26, DSCAM, PNISR, ARL6IP1, LMAN1, YBX3, MATR3, SQSTM1, ESYT2, BZW1, CCDC47, CENPF, RPL12, RB1CC1, EIF3A,
RAI1, NDRG1, WDR45B, TNKS, KMT2E, UBA6, CNOT2, AMPD3, IER3, WSB1, TNPO1, BTAF1, SF3B2, BHLHE40, CALM2, DUSP10, NOP58, YTHDC1, RNF145, CEP350, AKAP9, TOP2B, KIF5B, CALU, YME1L1

Decreased expression (100):
FN1, NALF1, COL6A3, SERPINE1, PRKG1, HMGA2, SPARC, MYO10, ADAMTS6, COL6A1, COL1A1, INHBA, NAV1, PAPPA, COL1A2, PDE3A, GLIS3, ADAMTS12, COL6A2, OXR1, PITPNC1, ADGRB3, TGFBI, AKAP12, POTEF,
P4HB, CD44, FRMD4A, TIMP1, HLA-B, TIMP2, VCL, GAPDH, ACTG1, MMAB, CDH13, CALD1, SGIP1, ASPH, EXT1, PHLDA1, EGFR, FBN1, KIAA1549L, TMSB10, KCNMA1, ABI3BP, ZSWIM6, SEMA5A, ROBO2,
CXCL8, EMP1, MAGI2, LTBP1, DCBLD2, PRSS23, CLMP, EGR1, RAI14, MAP4K4, AGAP1, MAP1B, PRRX1, WNT5A, LIMS1, NOTCH2, ITPR1, DIAPH2, COL5A1, GREM1, EFCAB13, PDLIM5, MED13L, NCKAP5, PRR16,
MICAL2, LPP, SIPA1L3, CREB3L1, ARHGAP22, DGKI, SAMD3, ENO2, SLC8A1, ITGA11, HIVEP2, FNDC3B, CEMIP, COL5A3, LYST, ITGB3, MAML3, VEGFA, MSN, SLC38A2, SLIT2, IGF2, PDGFRB, VCAN, SASH1
